Organism: Homo sapiens
Source: Enrichr library LINCS L1000 Ligand Perturbations
Set type: genes differentially expressed after treatment with a ligand
Resource: https://clue.io/

Up-regulated or higher (166):
ACKR3 ADAM19 AKAP11 AKAP12 AKR1C1 AKR1C2 AKR1C3 ALDOB ASS1 ATF3 ATIC ATXN1 AXIN1 BANK1 BATF3 BLNK BMERB1 BMP2 BSG BTG3 CA12 CALD1 CALML4 CCL20 CCN1
CCN2 CCND1 CCNI CD53 CD74 CFI CHMP5 CLDN10 CLIC4 CLPTM1 COL4A3 COLEC12 CTSV CXADR CXCL14 CYFIP2 DAPK3 DEFB1 DFFB DLX2 DPP4 DSE DSG3 DSP DST
DUSP1 EGR1 EMX2 F3 FAM131A FAM3C FBXW7 FERMT2 FGF9 FGFR1 FOXN3 FSD1 FUS G0S2 GABBR2 GAL GAP43 GEM GJA1 GNAS GPC3 GSTP1 H1-0 HACD2 HES1
HLA-B HLA-C HLA-F HLA-G HMGCS1 HSD17B6 ID4 IFT57 IGFBP5 IMPA2 IRS2 ITGB1BP1 ITIH5 JUND KDM5D KIF5B KLF6 KRT6A LAMP1 LIMA1 LPP MAN1C1 MARCHF6 MCL1 MCOLN1
MEG3 MGST3 MOXD1 MSLN MTMR11 MUC13 MYH10 NACA NEAT1 NPR2 NRCAM NSMF NTRK2 OGDHL OSBPL8 PDP1 PLEKHA5 PON2 PRDX2 PSAT1 PSMD4 PTMS PTPN3 PXDN QKI
RAB11FIP2 RABGAP1 RAD23B RBMS1 REXO2 RFX5 RGS16 RGS2 RGS4 RNH1 RPL36 S100A8 SCD5 SERPINA1 SERPINB2 SERPINB5 SERPINE2 SFTPA2 SFTPB SHC1 SIK1 SLC16A7 SLC6A14 SPRR1B STX1A
TCIM TFPI TGFBI THY1 TMEM14A TNC TRAF3IP3 TREM1 TTC3 VEGFA WIF1 YWHAE ZBTB18 ZBTB20 ZFAND6 ZMAT3

Down-regulated or lower (144):
ATP2A3, TPSAB1, TSPAN4, CCL5, IL7R, MKKS, STEAP3, CANT1, CD14, PECAM1, AP1S2, GAGE3, CKAP4, SEC14L1, FAM13A, DENND2D, MB, SERPINB1, SERPINB6, AGR2, MATN2, TNFAIP2, TAX1BP3, SUV39H1, SLC5A6,
ABCC3, TPD52L1, PSCA, FOLH1, KRT18, TTN, KRT15, FGFR3, ABCC4, CFH, LTBP1, CYP2J2, MTF2, EIF5, IGHD, CLCA4, MBP, MARCKSL1, MYH2, STEAP1, TPSB2, FBXO9, MYO5C, HSPA2, PPM1B,
CRISP3, MYL2, HOXA5, MGST2, TLK2, TNNI2, FTH1, MARCKS, CKS2, FRZB, CSRP1, IL6ST, ALOX5, MXRA5, GSPT2, COCH, SOCS2, ATP2B1, RBM47, LRRC8D, FN1, NUSAP1, TNFSF10, FABP7, GYG1,
KPNA2, CD24, TRIM24, PLA2G2A, CYCS, CBR3, PTP4A3, HSPB8, NIBAN1, EXT2, KRT19, BID, NOL11, NEB, LTBP2, MAP7, ABCA1, POLG2, GYG2, PYGM, CALM1, PELI2, GNG11, ITM2A, EREG,
SPATA20, TWF2, SELENBP1, RRAS2, IGFBP4, NHERF1, SMC4, PENK, GIMAP6, PIK3R1, KRT23, LUM, TFF1, IFNGR1, MYBPC1, DCN, MICAL2, ADD3, PTGS1, EHF, CPA3, LYZ, GNL3L, RRM2, CA2,
SKAP2, CKM, RASSF2, ISYNA1, DLK1, ARHGAP29, CFD, EPAS1, PLAT, PADI2, CLEC2B, RARRES1, CTSZ, NKG7, CEACAM6, CKB, ADGRG6, TM4SF1, SEMA3C

Gene list: MCSF-SKBR3
